Organism: Homo sapiens
Source: Harmonizome dataset Tahoe Therapeutics Tahoe 100M Perturbation Atlas
Set type: drug perturbation
Association: gene-drug perturbation associations by differential expression of gene following drug perturbation
Measurement: gene expression by RNA-seq

Increased expression (100):
- HSP90AA1 (heat shock protein 90 alpha family class A member 1)
- ZSWIM6 (zinc finger SWIM-type containing 6)
- B2M (beta-2-microglobulin)
- FAT1 (FAT atypical cadherin 1)
- RASAL2 (RAS protein activator like 2)
- MYOF (myoferlin)
- ANKRD28 (ankyrin repeat domain 28)
- ATP2B1 (ATPase plasma membrane Ca2+ transporting 1)
- MBNL1 (muscleblind like splicing regulator 1)
- SFTPA2 (surfactant protein A2)
- HIVEP2 (HIVEP zinc finger 2)
- RFX2 (regulatory factor X2)
- DSTN (destrin, actin depolymerizing factor)
- FAM13A (family with sequence similarity 13 member A)
- KCNMA1 (potassium calcium-activated channel subfamily M alpha 1)
- TRIO (trio Rho guanine nucleotide exchange factor)
- CRIM1 (cysteine rich transmembrane BMP regulator 1)
- ABL2 (ABL proto-oncogene 2, non-receptor tyrosine kinase)
- FOSB (FosB proto-oncogene, AP-1 transcription factor subunit)
- SVIL (supervillin)
- SIK3 (SIK family kinase 3)
- CREB5 (cAMP responsive element binding protein 5)
- IFI6 (interferon alpha inducible protein 6)
- NFATC2 (nuclear factor of activated T cells 2)
- AGPAT4 (1-acylglycerol-3-phosphate O-acyltransferase 4)
- GPC6 (glypican 6)
- SAMD4A (sterile alpha motif domain containing 4A)
- ATP2B4 (ATPase plasma membrane Ca2+ transporting 4)
- EZR (ezrin)
- LOC102724023 (glutamine amidotransferase class 1 domain containing 3B)
- ESYT2 (extended synaptotagmin 2)
- PAG1 (phosphoprotein membrane anchor with glycosphingolipid microdomains 1)
- GBE1 (1,4-alpha-glucan branching enzyme 1)
- APLP2 (amyloid beta precursor like protein 2)
- PPP1R15A (protein phosphatase 1 regulatory subunit 15A)
- RPS6KA3 (ribosomal protein S6 kinase A3)
- HSPD1 (heat shock protein family D (Hsp60) member 1)
- SGMS2 (sphingomyelin synthase 2)
- SOX9 (SRY-box transcription factor 9)
- CALM1 (calmodulin 1)
- HERC4 (HECT and RLD domain containing E3 ubiquitin protein ligase 4)
- RPL37 (ribosomal protein L37)
- YWHAZ (tyrosine 3-monooxygenase/tryptophan 5-monooxygenase activation protein zeta)
- IMMP2L (inner mitochondrial membrane peptidase subunit 2)
- TNFAIP3 (TNF alpha induced protein 3)
- ARL6IP5 (ARF like GTPase 6 interacting protein 5)
- LYST (lysosomal trafficking regulator)
- CAPN2 (calpain 2)
- GALNT2 (polypeptide N-acetylgalactosaminyltransferase 2)
- EXT1 (exostosin glycosyltransferase 1)
- ZEB2 (zinc finger E-box binding homeobox 2)
- GPATCH2L (G-patch domain containing 2 like)
- BIRC3 (baculoviral IAP repeat containing 3)
- RPL36 (ribosomal protein L36)
- TAGLN2 (transgelin 2)
- RASEF (RAS and EF-hand domain containing)
- RPL23 (ribosomal protein L23)
- NFE2L1 (NFE2 like bZIP transcription factor 1)
- RACK1 (receptor for activated C kinase 1)
- EMP1 (epithelial membrane protein 1)
- ABLIM1 (actin binding LIM protein 1)
- NFKB1 (nuclear factor kappa B subunit 1)
- ZC3HAV1 (zinc finger CCCH-type containing, antiviral 1)
- PCDH7 (protocadherin 7)
- PLIN2 (perilipin 2)
- CRY1 (cryptochrome circadian regulator 1)
- FOSL1 (FOS like 1, AP-1 transcription factor subunit)
- SPATS2L (spermatogenesis associated serine rich 2 like)
- RPL37A (ribosomal protein L37a)
- VEGFA (vascular endothelial growth factor A)
- CPEB2 (cytoplasmic polyadenylation element binding protein 2)
- RND3 (Rho family GTPase 3)
- ITGAV (integrin subunit alpha V)
- GRB10 (growth factor receptor bound protein 10)
- LRRFIP1 (LRR binding FLII interacting protein 1)
- IFI44L (interferon induced protein 44 like)
- EIF2AK2 (eukaryotic translation initiation factor 2 alpha kinase 2)
- SEMA4A (semaphorin 4A)
- ALKBH5 (alkB homolog 5, RNA demethylase)
- DAAM1 (dishevelled associated activator of morphogenesis 1)
- RPS12 (ribosomal protein S12)
- NEBL (nebulette)
- NEDD4L (NEDD4 like E3 ubiquitin protein ligase)
- MGAT5 (alpha-1,6-mannosylglycoprotein 6-beta-N-acetylglucosaminyltransferase)
- PALM2AKAP2 (PALM2 and AKAP2 fusion)
- LHFPL2 (LHFPL tetraspan subfamily member 2)
- MCTP1 (multiple C2 and transmembrane domain containing 1)
- CAMK1D (calcium/calmodulin dependent protein kinase ID)
- IL6R (interleukin 6 receptor)
- CD109 (CD109 molecule)
- EGFR (epidermal growth factor receptor)
- CSPP1 (centrosome and spindle pole associated protein 1)
- MYO1E (myosin IE)
- TTC19 (tetratricopeptide repeat domain 19)
- RPL12 (ribosomal protein L12)
- ANKRD36C (ankyrin repeat domain 36C)
- DDX60 (DExD/H-box helicase 60)
- PSD3 (pleckstrin and Sec7 domain containing 3)
- IRS2 (insulin receptor substrate 2)
- KCNK1 (potassium two pore domain channel subfamily K member 1)

Decreased expression (100):
PTGS2 GAPDH FN1 HSPA5 HSP90B1 CANX CYP1B1 NRG1 PTMA SQSTM1 GLIS3 HIF1A ITGA1 HMGA2 NRP1 ITGA2 TMEM156 RBPJ VCL SYT1 OGA MKI67 RBM39 H1-0 SMOX
PABPC1 P4HB SOS1 OSMR S100A6 KDM5B LCORL CENPF FTH1 FAM20C VMP1 NPAS2 GPCPD1 ACTG1 HNRNPA2B1 PGK1 FNBP1 TMSB10 ERO1A PELO TPT1 RUNX2 ARL6IP1 TMSB4X MKLN1
RAB1A TAS2R14 WDR45B POLR2A HDLBP SMURF2 CPEB4 ACBD3 CALU SEC31A HPCAL1 EPS8 IFI27 KLHL5 ARF1 KDM3A MCTP2 ASPM ETV1 P4HA1 COPA GOLT1B ZCCHC7 ACTN4 RAI14
B4GALT5 MAP4K4 GFPT1 TM4SF1 ITGB1 RAD21 AP3B1 UBR5 ERRFI1 TMEM263 TBL1XR1 SUCO MYH9 IER3 TFPI AHR NRIP1 SPRED2 HIPK2 PJA2 MON2 MT2A MARCHF6 HNRNPU ZC3H11A

Gene list: Bentamapimod_SW 900
Bentamapimod perturbation in SW 900 cell line (Tahoe Therapeutics)
